# HMOX2

Organism: Homo sapiens
Source: Harmonizome dataset LINCS L1000 CMAP CRISPR Knockout Consensus Signatures
Set type: gene perturbation
Association: gene-gene associations by differential expression of gene A following perturbation of gene B
Measurement: gene expression by L1000 assay

heme oxygenase 2. Heme oxygenase, an essential enzyme in heme catabolism, cleaves heme to form biliverdin, which is subsequently converted to bilirubin by biliverdin reductase, and carbon monoxide, a putative neurotransmitter. Heme oxygenase activity is induced by its substrate heme and by various nonheme substances. Heme oxygenase occurs as 2 isozymes, an inducible heme oxygenase-1 and a constitutive heme oxygenase-2. HMOX1 and HMOX2 belong to the heme oxygenase family. Several alternatively spliced transcript variants encoding three different isoforms have been found for this gene. [provided by RefSeq, Oct 2013] (NCBI Entrez Gene Database, 3163)

Increased expression (250):
TM4SF1, EMP1, SPRY2, AKR1C2, PRKCA, ADGRL2, OXTR, FGG, AKR1C1, DMD, NAV2, SLIT2, ALB, EFEMP1, TMEM100, BCAT1, DERA, FZD6, DPYD, CES1, KRT15, MNAT1, PAH, TGFBR2, RBMS1,
DKK1, AOPEP, MTMR11, MSLN, PEG10, SIRT3, KRT14, FBN2, CYB561, NR1D2, PCDH9, E2F2, CHI3L1, BBOX1, FBXO21, PMM2, GABRP, CDH2, KLK6, USP6NL, SCRIB, AZIN1, PCYOX1, ZNF185, IKBKE,
ANXA2P2, ARID4A, S100A2, SYNM, FRY, ADAMTSL3, HCRTR1, SRPX2, MYOF, KCTD12, MYO5C, S100A10, PHLDA1, HPGD, ETV5, LTA4H, SPRED2, PXDN, CLIP1, PRDX1, RAD23B, PTN, EXOC5, IPO5, FGA,
PXMP2, PCNX4, CD55, PTPRE, NELL1, DDR2, OSMR, PLCE1, TIMP1, PCP4, TLR4, SCEL, MAL, CDC14B, TNNC1, SMARCA1, LYPD1, RPS6KA3, ACOX2, ACSL3, CXADR, SPIN1, DAAM1, GAS2, MEIS2,
HACD3, MPZL2, VTCN1, DZIP1, MPPED2, WEE1, NEDD4, ZMYND11, CRABP2, SERPINB1, APOA2, LEPROT, CEP55, C7, XIC, PITX3, PUF60, IGFBP1, GGH, DDX11, UGT2B28, RAP2A, PTCH1, EIF1AX, AOX1,
DOK5, OPRPN, THSD7A, SPRY1, EMP2, ARHGEF3, S100A11, MATN2, ABCC6, ZMIZ1, SMC1A, CHIT1, FMO5, CYP24A1, ME3, DEFB1, ARHGAP32, KLK5, SNX7, SYBU, RDH11, DYRK3, BAD, TGFB2, HIP1,
AKAP1, KYNU, TNS3, GLYAT, PLAG1, SRSF1, EPN2, FERMT2, CLIC5, HPD, CYP1A1, DDX21, ZBTB35, IDI1, GPSM2, MEF2C, LIMCH1, ID1, AKR1C3, DIRAS3, PNMA2, FN1, FUBP1, ITIH2, ERBB4,
ZMAT3, UBR5, OPHN1, BHMT, HMGCS1, HGF, ATAD2, CYP2E1, CLPX, TIMP4, C9, SCAMP1, SORL1, EHD3, ANXA5, CTSV, ZFAND5, SLC39A4, LAMB3, PPP4R1, LGR4, FLRT3, ABCC3, TRPS1, NEDD9,
MRPL3, LCP1, AFM, IFRD2, RUFY3, IL1RAP, EIF6, MOXD1, NKX2-1, CCN2, KRT5, SMC2, SPINK1, FBP1, APOH, DPYS, SLCO1B3, SLC47A1, KRT23, SPRR3, POSTN, PRODH, CSRP3, ARSJ, HAS2,
EPAS1, PRKD1, PDZD2, RGN, SLC6A14, TFPI, FHOD3, LOXL2, FILIP1L, PLIN3, FGB, ELP1, TFF2, NEBL, UNC45A, CEMIP, KRT81, PLLP, LECT2, PDE4B, ANXA1, DSG3, PNN, SLC16A2, KCNN4

Decreased expression (249):
EIF5A, KRT19, VCAM1, H1-2, JCHAIN, PRKAR2B, RNASE1, BIRC2, FXYD3, CPA3, GREM1, SLC6A8, MAP7, IDO1, RSAD2, GPNMB, NUPR1, GJA1, SERPINE2, TPSAB1, ACP5, QDPR, BIRC3, ASS1, CXCL11,
GRB7, OLFM4, CASP10, ADIRF, MAF, TNFAIP6, CCL8, CDC20, NPY1R, HILPDA, IFIT1, SELENOP, IFI6, SCGB2A2, SHC1, CD40, HOXB7, RRAGD, C1QA, IFI35, CPVL, PRKACB, TPD52, EVI2A, CST7,
SERPINI1, RTN2, SLC44A4, PLTP, FIS1, LPCAT1, CLCN3, TSPAN13, APOBEC3G, FRZB, GALC, TRIB3, UROD, MAN1C1, REG1A, HK2, TFF1, EGLN3, PLA2G7, GSDMB, ADAMDEC1, GARS1, DEGS1, XCL1, BEX4,
TBC1D16, APOD, TFF3, CXCL10, SPINT2, COL6A2, MX1, HCK, GPR137B, SPATS2L, COG2, CHST15, CCL13, ISG15, REG1B, SAMSN1, MYO1D, BANK1, TMEM158, CLU, CYTIP, FKBP11, HCRT, JARID2, RAB13,
TAX1BP3, SOCS1, TCN1, SIDT2, HERC5, CCNE1, NETO2, CDKN2C, CLEC2B, CEACAM8, C1orf115, CXCR4, GM2A, ARL4A, VOPP1, CLCA1, MMP9, PLVAP, EEF1A2, ZNF165, RASGRP1, SOD2, TMEM176B, CCL5, INSM1,
STX3, FCER1G, SELENBP1, QPRT, TUFT1, HBD, THY1, MX2, TYROBP, MLPH, ATP2A3, MCOLN1, KMO, CD209, N4BP1, PLAU, ITGAE, LUM, H2BC5, TRIB2, MAGEB2, TCEAL9, CAMK2N1, GALNT1, PKIG,
REG3A, ATG3, PARM1, IFI44L, ARID4B, CLDN3, CD69, DEFA4, MUC2, SELENOW, CANT1, TBX3, ENPP2, SNX10, S100A14, EHF, KLRB1, MCUR1, DMBT1, RNF19B, CXCL12, BANP, CA2, NDUFB2, PIM2,
GCNT3, CCL19, QSOX1, ZG16, TENT5C, CTSK, IL10RA, BCL2A1, ALDH7A1, IFITM1, AQP1, PARP12, CLGN, TMEM140, GOLGA8H, CHAC1, SH2B3, IGFBP5, TPP1, GZMA, IRF7, CHMP2A, WTAP, PIGR, PRDX2,
IFI30, APMAP, NDN, DHRS9, RNF125, USP18, PCOLCE, LIMA1, PSTPIP2, CCR1, GBA1LP, TRAPPC2L, SLC30A1, IFIT3, H2AC6, AP3S1, DAAM2, LYZ, GALNT3, RAB4A, PLIN2, P2RY14, IFT27, DSE, H2BC12,
PRR15L, SERPINF1, CEACAM6, FEZ1, ZCCHC2, TRIM36, SLC25A11, RARRES2, COPS7A, RNASE6, ING2, CYP27B1, TARP, RHOB, SLC2A10, FAT1, BMERB1, UXT, WFS1, CENPU, PQBP1, PRSS8, BEX3, LPAR1

Link: https://ncbi.nlm.nih.gov/gene/3163
